# CPC003 PC3 6H-lasalocid sodium salt-10.0

Organism: Homo sapiens
Source: Enrichr library LINCS L1000 Chem Pert
Set type: genes differentially expressed after treatment with a drug or compound
Resource: https://clue.io/

Up-regulated or higher (25):
- ABCB6 (ATP binding cassette subfamily B member 6 (LAN blood group))
- ACTL7A (actin like 7A)
- ADAM11 (ADAM metallopeptidase domain 11)
- ADH5 (alcohol dehydrogenase 5 (class III), chi polypeptide)
- AKT3 (AKT serine/threonine kinase 3)
- BIRC3 (baculoviral IAP repeat containing 3)
- BTF3P11 (basic transcription factor 3 pseudogene 11)
- C2CD5 (C2 calcium dependent domain containing 5)
- CACYBP (calcyclin binding protein)
- CASKIN2 (CASK interacting protein 2)
- CASQ1 (calsequestrin 1)
- CHCHD7 (coiled-coil-helix-coiled-coil-helix domain containing 7)
- DCAF11 (DDB1 and CUL4 associated factor 11)
- DSG2 (desmoglein 2)
- DUSP26 (dual specificity phosphatase 26)
- FAIM (Fas apoptotic inhibitory molecule)
- FRZB (frizzled related protein)
- GNAT1 (G protein subunit alpha transducin 1)
- IGHM (immunoglobulin heavy constant mu)
- LAMB4 (laminin subunit beta 4)
- NOTCH1 (notch receptor 1)
- PCNA (proliferating cell nuclear antigen)
- PLCE1 (phospholipase C epsilon 1)
- POLD4 (DNA polymerase delta 4, accessory subunit)
- SMC1A (structural maintenance of chromosomes 1A)

Down-regulated or lower (34):
- ABCA5 (ATP binding cassette subfamily A member 5)
- ANKRA2 (ankyrin repeat family A member 2)
- ANXA11 (annexin A11)
- ATP2B1 (ATPase plasma membrane Ca2+ transporting 1)
- ATP5MJ (ATP synthase membrane subunit j)
- AURKA (aurora kinase A)
- BAZ2A (bromodomain adjacent to zinc finger domain 2A)
- BRAP (BRCA1 associated protein)
- BRINP3 (BMP/retinoic acid inducible neural specific 3)
- C6orf62 (chromosome 6 open reading frame 62)
- CACNA1I (calcium voltage-gated channel subunit alpha1 I)
- CACNB1 (calcium voltage-gated channel auxiliary subunit beta 1)
- CCHCR1 (coiled-coil alpha-helical rod protein 1)
- CCL22 (C-C motif chemokine ligand 22)
- CDK5R1 (cyclin dependent kinase 5 regulatory subunit 1)
- CFAP68 (cilia and flagella associated protein 68)
- CLCNKB (chloride voltage-gated channel Kb)
- CRB1 (crumbs cell polarity complex component 1)
- EPS8 (EGFR pathway substrate 8, signaling adaptor)
- FAM120A (family with sequence similarity 120 member A)
- GYG2 (glycogenin 2)
- IGFBP1 (insulin like growth factor binding protein 1)
- NPBWR2 (neuropeptides B and W receptor 2)
- NR2F6 (nuclear receptor subfamily 2 group F member 6)
- PMP22 (peripheral myelin protein 22)
- PTPRK (protein tyrosine phosphatase receptor type K)
- PWP1 (PWP1 homolog, endonuclein)
- RARB (retinoic acid receptor beta)
- TARBP1 (tRNA guanosine 2 -O-methyltransferase TARBP1)
- TNFRSF9 (TNF receptor superfamily member 9)
- UFM1 (ubiquitin fold modifier 1)
- ZNF821 (zinc finger protein 821)
- ZXDB (zinc finger X-linked duplicated B)
- ZXDC (ZXD family zinc finger C)
